# LJP005 HS578T 3H-PF-477736-10

Organism: Homo sapiens
Source: Enrichr library LINCS L1000 Chem Pert
Set type: genes differentially expressed after treatment with a drug or compound
Resource: https://clue.io/

Up-regulated or higher (31):
- RGS2 (regulator of G protein signaling 2)
- EXOSC4 (exosome component 4)
- SYT1 (synaptotagmin 1)
- UCHL1 (ubiquitin C-terminal hydrolase L1)
- HES1 (hes family bHLH transcription factor 1)
- KIF5C (kinesin family member 5C)
- ABL1 (ABL proto-oncogene 1, non-receptor tyrosine kinase)
- AURKA (aurora kinase A)
- KRT19 (keratin 19)
- DNAJC12 (DnaJ heat shock protein family (Hsp40) member C12)
- PER1 (period circadian regulator 1)
- ALB (albumin)
- HNRNPD (heterogeneous nuclear ribonucleoprotein D)
- COL4A5 (collagen type IV alpha 5 chain)
- TMT1A (thiol methyltransferase 1A)
- ANKRD10 (ankyrin repeat domain 10)
- TPBG (trophoblast glycoprotein)
- SNAP25 (synaptosome associated protein 25)
- CGA (glycoprotein hormones, alpha polypeptide)
- GOLGA8A (golgin A8 family member A)
- TRPS1 (transcriptional repressor GATA binding 1)
- RSRP1 (arginine and serine rich protein 1)
- FABP5 (fatty acid binding protein 5)
- S100A9 (S100 calcium binding protein A9)
- SPAG4 (sperm associated antigen 4)
- CYBA (cytochrome b-245 alpha chain)
- CDC25B (cell division cycle 25B)
- CST3 (cystatin C)
- S100A8 (S100 calcium binding protein A8)
- CXCL5 (C-X-C motif chemokine ligand 5)
- ZMYND8 (zinc finger MYND-type containing 8)

Down-regulated or lower (46):
ADIRF, ALDH5A1, AMIGO2, AMOTL2, ARL4C, ATP1B1, BAMBI, CAPN2, CASP10, CAV2, CCL2, CCL4, CCN1, CCN2, CCND1, CCNE2, CDK5R1, DKK3, DPP4, DTL, EDN1, EGR2, ETV1, FOSL1, GADD45A,
GADD45B, GRB14, GSTT1, HMGA2, HNRNPA0, ID4, IL1RAP, INHBA, JUN, LAMA3, LAMC2, MSLN, NEDD9, PHLDA1, PODXL, PRKACB, PRKCH, SERPINE1, SLC5A3, SPP1, TSPAN7
